A549 CYCLOCYTIDINE HCL 10UM 24H
Homo sapiens, Enrichr library Sciplex Drug Perturbation Signatures 2025

Set type: genes differentially expressed after treatment with a drug or compound
Resource: https://jaspar.elixir.no/

Up-regulated or higher (500):
AAK1 ABCA12 ABL2 ABLIM1 ABTB2 ACER2 ACTN4 ACYP2 ADAM17 ADGRG6 AEN AFF1 AFF4 AHNAK2 AK1 AKAP13 AKAP9 AKR1B1 ALCAM ALDH3A1 ANKRD1 ANKRD11 AP1S3 AP2B1 APOBEC3C
AREG ARHGAP11B ARHGAP35 ARHGAP42 ARHGEF12 ARPP19 ASAP1 ASCC3 ASPM ASTN2 ATAD1 ATAD2B ATF3 ATG7 ATP5F1B ATRX AXL BAX BAZ1B BCL2L1 BDP1 BIRC5 BOD1L1 BRCA1 BRCA2
BTG1 C2CD3 C5 CADM1 CADPS2 CALD1 CAPN2 CAPNS1 CAPZA1 CASK CBX5 CCDC88A CCNK CCT2 CCT3 CD109 CDC37 CDCA2 CDK6 CDPF1 CEACAM1 CEMIP2 CENPE CENPF CENPP
CEP128 CERS6 CES2 CHD8 CHD9 CKAP2L CKAP4 CKAP5 CLASP1 CLIC1 CLIP1 COL4A5 COL4A6 COPB1 CORO1C COX6A1 COX8A CPNE8 CREB5 CREBBP CRIM1 CRY1 CSGALNACT1 CSNK1G1 CSRP1
CSTF3 CTNNA1 CTNNAL1 CTPS1 CYFIP2 CYP20A1 DAAM1 DCBLD2 DCTN5 DDB2 DDIT3 DDX56 DEK DHX29 DHX32 DIAPH1 DIAPH3 DMWD DNAJC1 DOCK5 DRAM1 DSC3 DSCAM DSPP DST
DYNC1H1 E2F7 EDA2R EEA1 EEF1A1 EEPD1 EFL1 EFNA5 EGFR EIF2AK3 EIF3H ELL2 ELOVL1 EMC10 EMC3 EMP3 ENO1 ENOX2 EPAS1 EPRS1 EPS8 EREG ESYT2 ETNK1 EXT1
FAM13B FANCI FAT1 FBN2 FBXL5 FBXO22 FBXW7 FCHO2 FDXR FLII FNBP4 FOSL1 FOXJ3 FOXO3 FRMD5 FRS2 FSTL4 GADD45A GALE GALNT15 GAPDH GAREM1 GART GAS2L3 GCC2
GDF15 GFPT1 GLIS3 GLRX3 GOLGA4 GOLGB1 GPHN GPRC5A GSK3B GSTCD GSTP1 GTSE1 GXYLT1 H3-3B HADHA HDGF HDGFL3 HDLBP HHAT HKDC1 HMGCS1 HNRNPU HSD17B12 HSP90B1 HSPA4L
HSPA9 HUWE1 IARS1 ID3 IER5 IGF1R IGFBP7 IKBIP IL1RAP INKA2 IPO7 IQGAP1 ITFG1 ITGA6 JAK1 JMJD1C JUN KCNH8 KDM4B KDM5A KDM6A KIF18A KIF20B KIF2A KLF6
KMT2A KMT2C KPNA2 KPNB1 KRT81 KYNU LARS1 LCOR LDHB LIN9 LMNA LMO7 LONP2 LPP LRP10 LRRC59 LTBP1 LUZP1 MACF1 MAP1B MAP2K4 MAP4K3 MAP4K4 MAST4 MCM8
MDM2 METTL8 MFSD11 MGME1 MICALL1 MKI67 MON2 MORC4 MPG MSI2 MTHFD1L MUSK MYO1B MYO1E MYOF NAP1L4 NCAPD2 NCAPG NCOR1 NDUFAF6 NEBL NFATC3 NHS NPAS2 NRG1
NRIP1 NRP1 NSD1 NTN4 NTPCR NUSAP1 ODR4 ORAI2 OSBPL3 P3H2 PA2G4 PALLD PANK2 PAPPA PAWR PBK PBRM1 PCCA PCNA PCNP PCNX2 PDCD6IP PDPR PFKFB4 PFKP
PFN1 PHACTR4 PHLDA3 PHTF2 PKM PLA2G4C PLAU PLEKHA6 PLK2 PLXNB2 POLH POLK POLR1A POM121C PPARG PPM1D PPM1G PPME1 PPP1R12A PPP1R15A PRKAG2 PRKCE PRKDC PRNP PRPF40A
PRR11 PRRC2B PRRC2C PSMD1 PSMD14 PSME4 PTEN PTGS2 PTP4A1 PTPN11 PTPN14 PTPRK PUM1 RAB1A RAB33B RAB7A RACK1 RAD21 RALGAPA1 RALGAPB RASAL2 RBM15 RBM47 RBMS1 RDX
RETSAT REV3L REXO2 RFWD3 RFX3 RGS20 RHCG RIC1 RIN2 RIOK3 RNF103-CHMP3 RPL18 RPL37 RPL4 RPLP0 RPS19 RPS27L RPS3 RPS4X RPS6 RPS7 RPS9 RRM1 RRM2B RTN4
RUSC2 S100A10 S100A4 SAMD4A SDC1 SEC61A1 SEMA3C SERPINE1 SERTAD1 SERTAD2 SESN2 SETX SFMBT2 SFTPA2 SH3D19 SH3KBP1 SIPA1L3 SIRT2 SKAP2 SLC35E3 SLC35F3 SLC38A1 SLC3A2 SLC52A1 SLMAP
SMAD3 SMARCA1 SMC4 SMC6 SMG6 SMOC1 SND1 SNRPB SOCS4 SP3 SPAG1 SPAG9 SPATS2L SPECC1 SPIRE1 SPTAN1 SPTBN1 SRGAP1 SSH2 STAT3 STK17A STOM STON2 SULF2 SUSD6
SUZ12 SWAP70 SYNE1 SYT1 SYTL2 TAGLN2 TANC1 TARS1 TBK1 TCEA1 TENT2 TENT5A TGFB2 THSD4 TIGAR TK1 TM4SF20 TM7SF3 TMEM131 TMTC3 TNFAIP8 TNFRSF10A TNFRSF10B TNFRSF10D TNFRSF12A
TOGARAM1 TOP1 TOPBP1 TOPORS TP53I3 TPR TPX2 TRAM1 TRIB3 TRIM28 TRIML2 TRIO TSG101 TUFM TUT7 TYMS UACA UBAP1 UBC UBL4A UBR4 UBR5 UNK USP15 USP32
USP36 USP53 VCAN VGLL3 VIM VPS13C VPS45 WAC WAPL WDHD1 WDR43 WDR62 WWC1 XPC YAP1 YARS1 YBX3 YME1L1 YTHDC1 YWHAB ZBTB20 ZBTB38 ZC3H3 ZFP91 ZNFX1

Down-regulated or lower (499):
ABCC1, ABCC2, ABCC3, ABCC4, ACACA, ACLY, ADAMTS10, ADCY8, ADCY9, ADNP, AFTPH, AGFG1, AKR1B10, AKR1C2, AKT3, ALDH1A1, ALDH3A2, ANAPC5, ANK3, ANKRD27, ANP32A, ANXA2, ANXA4, AOPEP, AP2A2,
AP3B1, ARHGAP26, ARHGEF28, ARID1B, ARL15, ARRB1, ASPH, ASXL2, ATE1, ATG10, ATIC, ATP11C, ATP2B1, ATXN1, AVEN, B4GALT1, B4GALT5, BAZ2B, BCAR3, BICD1, BICDL1, BMPR1B, BPTF, BSG, BTBD9,
C2CD2, CA12, CACNA1D, CACNA2D1, CACNB2, CALR, CAMKMT, CAPZB, CBR4, CCDC12, CCSER2, CD151, CD44, CD99L2, CEP112, CHD7, CHPT1, CLIP2, CLNS1A, CMIP, CNKSR2, CNTN1, CNTNAP3, CNTNAP3B, COA1,
CPLX2, CPNE4, CPPED1, CPSF6, CPT1A, CREB3L2, CRTC3, CST1, CTSD, CUX1, CYBRD1, CYP24A1, CYRIB, DAG1, DAPK1, DCLK2, DCP1A, DENND11, DGKD, DHDDS, DIAPH2, DIP2C, DIS3L2, DNAAF9, DNM1,
DNM2, DOCK1, DOCK10, DOCK9, DPP8, DTNB, ECH1, EDARADD, EDN1, EEIG1, EHBP1, EIF4B, EIF4G1, EIF4G3, ELF3, ELOVL6, EML4, EPB41L4A, EPS15, ERBB3, ERC2, ERRFI1, EVA1C, EXOC6, EXOC6B,
EZR, FAM107B, FAM20B, FAM222B, FBL, FBXL17, FBXL20, FBXO11, FBXO17, FCGBP, FGD6, FHIT, FILIP1, FLNB, FMN1, FMNL2, FN1, FNDC3B, FOXP1, FRMD3, FTH1, FTL, FTO, FZR1, GABRB3,
GALNT1, GATAD2B, GCLC, GCLM, GCNT2, GMDS, GNPDA1, GOLPH3, GPAT3, GPC6, GPCPD1, GPX2, GRAMD1A, GRAMD1B, GRIN2D, GSR, GTF2I, GTF2IRD1, HECTD1, HECTD4, HECW1, HGSNAT, HIF1A, HIP1, HNRNPUL1,
HSD17B11, IFT140, IGF2BP3, IGFBP4, IGSF11, INHBB, INO80, INTS10, IQCB1, IQGAP2, IRS2, ITFG2, ITGB1, JARID2, KANK1, KCNT2, KCTD3, KDELR1, KHDC4, KIAA0319L, KIF13A, KIF13B, KIF18B, KIF1B, KLF13,
KLF5, KLHDC2, KRT8, LAMA5, LANCL1, LGALS12, LGR4, LIMK1, LITAF, LLGL2, LNX1, LPGAT1, LRBA, LRP5, LRP6, LRP8, LUC7L, LUC7L3, MACROD2, MAGI3, MAML3, MAP2K1, MAP3K14, MAP3K2, MCU,
MECP2, MED13, MED13L, MEGF9, MEIS3, METTL15, MGAT5, MGST1, MICU1, MIPOL1, MKLN1, MLPH, MPRIP, MPZL1, MTCL1, MTDH, MTFMT, MTUS1, MUC5B, MYADM, MYO10, MYO19, MYO1D, MYO5C, N4BP1,
NAMPT, NBAS, NBEA, NBEAL1, NCOA3, NCOA6, NCOA7, NCOR2, NECTIN2, NF1, NFAT5, NFIA, NINL, NIPSNAP2, NLN, NOL10, NOP58, NOSTRIN, NOVA1, NPEPPS, NPRL3, NPTN, NQO1, NR4A1, NR6A1,
NRCAM, NT5C2, NTRK3, NUCB1, NUFIP2, NUP160, OPHN1, OSBPL10, P3H4, P4HA1, PACS1, PAK4, PBX1, PBX3, PCDH9, PCDHB16, PCED1B, PCYOX1, PDE10A, PDE3A, PDE4B, PDE4D, PDE7A, PDE7B, PDE8A,
PDE8B, PDGFD, PDIA6, PDXDC1, PDXK, PER2, PHGDH, PHLPP1, PIAS1, PIGU, PIK3CB, PLA2G4A, PLCB1, PLCB4, PLEKHA5, PLEKHA7, PLPP1, PLXND1, PMEPA1, POC1B, POLR2L, PON2, POTEF, PPCDC, PPIB,
PPP1R9A, PPP2R5A, PPP3CA, PPP4R1, PPP6R3, PRKCSH, PRMT3, PRPF6, PRTG, PTGES3, PTGR1, PTK2, PTP4A2, PTPN12, PTPRJ, PTPRS, RAB10, RABGAP1L, RAI14, RAPH1, RASA2, RBFOX2, RBFOX3, RBM6, RC3H1,
REL, RERE, RFX2, RHOBTB1, RHPN2, RICTOR, RNF19A, RNF213, RNF43, ROCK1, RORA, RPH3AL, RPL14, RPL32, RPL37A, RPRD2, RPS2, RPS29, RPS5, RPS8, RPTOR, SASH1, SATB2, SBNO1, SCD,
SEC11A, SEC23A, SEMA4B, SERINC5, SERPINA2, SETD5, SH3PXD2A, SHANK2, SHLD1, SHLD2, SIK2, SIK3, SKIL, SLC12A2, SLC22A3, SLC23A1, SLC25A12, SLC25A13, SLC25A2, SLC25A43, SLC2A13, SLC35B4, SLC35D4, SLC7A5, SLC9A2,
SMAD2, SMAD6, SMARCC1, SMYD3, SOCS6, SPACA6, SPIDR, SPNS1, SRC, SRPK2, ST3GAL2, ST6GAL2, ST8SIA4, STAT5B, STAU2, STK32B, STRN, STX8, STXBP4, SUMF1, SUPT16H, TACC1, TACC2, TALDO1, TANGO6,
TAPBP, TBC1D22A, TBC1D5, TBC1D8, TBCD, TBL1X, TBL1XR1, TBX18, TCF7L2, TENT4B, TFCP2, TGIF1, THRAP3, THSD7A, TLK1, TLK2, TMCC1, TMED10, TMED3, TMEM164, TMSB10, TMTC2, TNFRSF1A, TNPO1, TNRC6B,
TNS3, TOP6BL, TP53, TP63, TPD52, TPD52L1, TPM1, TPM4, TPT1, TSEN2, TTC7A, TUBGCP5, TXLNG, TXNRD1, UBAP2, UBE2G1, UBE2R2, UBE3C, UGDH, UHRF2, URI1, USO1, USP3, USP4, USP9X,
VCL, VEZT, VMP1, VPS54, VSIG10, VTI1A, WIPF1, WTAP, WWOX, WWTR1, XPO1, ZCCHC7, ZFHX3, ZFYVE9, ZMAT4, ZMIZ1, ZMYM2, ZNF251, ZNF280D, ZNF609, ZNF618, ZNF652, ZNF704, ZNRF3
